Gene list: Capivasertib_NCI-H1573
Species: Homo sapiens
Database: Harmonizome dataset Tahoe Therapeutics Tahoe 100M Perturbation Atlas
Description: Capivasertib perturbation in NCI-H1573 cell line (Tahoe Therapeutics)
Set type: drug perturbation
Association: gene-drug perturbation associations by differential expression of gene following drug perturbation
Measurement: gene expression by RNA-seq

Increased expression (100):
- EGFR (epidermal growth factor receptor)
- MCL1 (MCL1 apoptosis regulator, BCL2 family member)
- SLTM (SAFB like transcription modulator)
- THSD4 (thrombospondin type 1 domain containing 4)
- KCNMA1 (potassium calcium-activated channel subfamily M alpha 1)
- INTS6 (integrator complex subunit 6)
- PITPNC1 (phosphatidylinositol transfer protein cytoplasmic 1)
- HERC4 (HECT and RLD domain containing E3 ubiquitin protein ligase 4)
- PDLIM5 (PDZ and LIM domain 5)
- FNDC3B (fibronectin type III domain containing 3B)
- CEMIP (cell migration inducing hyaluronidase 1)
- PTPRM (protein tyrosine phosphatase receptor type M)
- HIVEP2 (HIVEP zinc finger 2)
- SMAD3 (SMAD family member 3)
- SLCO4A1 (solute carrier organic anion transporter family member 4A1)
- MACF1 (microtubule actin crosslinking factor 1)
- MCTP1 (multiple C2 and transmembrane domain containing 1)
- PDE4D (phosphodiesterase 4D)
- CAPZA2 (capping actin protein of muscle Z-line subunit alpha 2)
- MYO1E (myosin IE)
- SHANK2 (SH3 and multiple ankyrin repeat domains 2)
- SAMD4A (sterile alpha motif domain containing 4A)
- GRB10 (growth factor receptor bound protein 10)
- TMSB10 (thymosin beta 10)
- BCAR3 (BCAR3 adaptor protein, NSP family member)
- NABP1 (nucleic acid binding protein 1)
- AKAP13 (A-kinase anchoring protein 13)
- NPAS2 (neuronal PAS domain protein 2)
- HOMER1 (homer scaffold protein 1)
- PTPRJ (protein tyrosine phosphatase receptor type J)
- USP53 (ubiquitin specific peptidase 53)
- VOPP1 (VOPP1 WW domain binding protein)
- MAP3K13 (mitogen-activated protein kinase kinase kinase 13)
- ABTB2 (ankyrin repeat and BTB domain containing 2)
- MYH9 (myosin heavy chain 9)
- MSN (moesin)
- ZSWIM6 (zinc finger SWIM-type containing 6)
- BMP6 (bone morphogenetic protein 6)
- RPL37A (ribosomal protein L37a)
- AGAP1 (ArfGAP with GTPase domain, ankyrin repeat and PH domain 1)
- GBE1 (1,4-alpha-glucan branching enzyme 1)
- RAD51B (RAD51 paralog B)
- BACE2 (beta-secretase 2)
- DIP2B (DIP2 acetate--CoA ligase B (putative))
- ANKRD12 (ankyrin repeat domain 12)
- KIAA1217 (KIAA1217)
- CTBP2 (C-terminal binding protein 2)
- DOCK5 (dedicator of cytokinesis 5)
- HSPA8 (heat shock protein family A (Hsp70) member 8)
- TANC2 (tetratricopeptide repeat, ankyrin repeat and coiled-coil containing 2)
- EGR1 (early growth response 1)
- RCOR1 (REST corepressor 1)
- IMMP2L (inner mitochondrial membrane peptidase subunit 2)
- MYO5B (myosin VB)
- FBXO11 (F-box protein 11)
- GPHN (gephyrin)
- TNFAIP8 (TNF alpha induced protein 8)
- SRRM2 (serine/arginine repetitive matrix 2)
- TUFT1 (tuftelin 1)
- TRAF3 (TNF receptor associated factor 3)
- VCL (vinculin)
- FNDC3A (fibronectin type III domain containing 3A)
- PSD3 (pleckstrin and Sec7 domain containing 3)
- CMIP (c-Maf inducing protein)
- DUSP5 (dual specificity phosphatase 5)
- ATXN1 (ataxin 1)
- SPIRE1 (spire type actin nucleation factor 1)
- CELSR1 (cadherin EGF LAG seven-pass G-type receptor 1)
- ZNF638 (zinc finger protein 638)
- LYST (lysosomal trafficking regulator)
- GPC6 (glypican 6)
- ACTN1 (actinin alpha 1)
- ENSA (endosulfine alpha)
- LPP (LIM domain containing preferred translocation partner in lipoma)
- BAIAP2L1 (BAR/IMD domain containing adaptor protein 2 like 1)
- PMM2 (phosphomannomutase 2)
- SOD2 (superoxide dismutase 2)
- MYOF (myoferlin)
- MAP7 (microtubule associated protein 7)
- ANKRD10 (ankyrin repeat domain 10)
- NSUN6 (NOP2/Sun RNA methyltransferase 6)
- RNF213 (ring finger protein 213)
- ARHGAP26 (Rho GTPase activating protein 26)
- TBC1D8 (TBC1 domain family member 8)
- NRIP1 (nuclear receptor interacting protein 1)
- PTK2 (protein tyrosine kinase 2)
- CPAMD8 (C3 and PZP like alpha-2-macroglobulin domain containing 8)
- MYO1D (myosin ID)
- DOCK4 (dedicator of cytokinesis 4)
- MPRIP (myosin phosphatase Rho interacting protein)
- FNIP1 (folliculin interacting protein 1)
- NTSR1 (neurotensin receptor 1)
- AP1S3 (adaptor related protein complex 1 subunit sigma 3)
- SDC4 (syndecan 4)
- CUX1 (cut like homeobox 1)
- RPS25 (ribosomal protein S25)
- AGO3 (argonaute RISC catalytic component 3)
- VEGFC (vascular endothelial growth factor C)
- ATP2B1 (ATPase plasma membrane Ca2+ transporting 1)
- PRKCA (protein kinase C alpha)

Decreased expression (100):
TXNRD1, ERO1A, NAMPT, HSP90B1, GCLC, LMO7, FTH1, LAMA4, OSMR, PTGS2, HSPA5, MKI67, MT2A, BRWD1, CANX, BRWD3, KDM3A, CD55, ARL6IP1, PJA2, NGLY1, TES, BLZF1, EIF1, HDLBP,
SON, RICTOR, ZBTB20, AHNAK, WDR45B, H1-0, HNRNPU, PGK1, RBPJ, PRRC2C, P4HA1, GCLM, ABLIM1, DDX17, RAD21, PNRC1, STAT1, SLC38A1, CXCL8, LMAN1, UBC, SLC7A11, MGAT4C, AKR1C1, NIPBL,
LANCL2, MARF1, MINDY2, ZMYND8, MYL12A, TKT, TJP1, MGST1, MORF4L2, PPP2R2A, RBM39, GM2A, GOLGB1, CES1, SCLT1, ZFR, LAMC2, PDIA3, REL, IQGAP1, METTL9, KRT18, KMT2A, SAMD9, MAP3K2,
COPB2, CYP24A1, CLTC, PPFIA1, ZC3H11A, ANKLE2, SRGAP1, OGA, DDX5, CENPF, ERC2, CCND1, FOXP1, YTHDC1, AFF4, ITFG1, DNAJC3, ARL5B, ZC3H15, PHKB, NCOR1, COXFA4L3, BDP1, RPLP0, RNF19A
